# LJP006 SKBR3 24H-PD-173074-10

Organism: Homo sapiens
Source: Enrichr library LINCS L1000 Chem Pert
Set type: genes differentially expressed after treatment with a drug or compound
Resource: https://clue.io/

Up-regulated or higher (68):
- ABCC5 (ATP binding cassette subfamily C member 5)
- AGR2 (anterior gradient 2, protein disulphide isomerase family member)
- AGT (angiotensinogen)
- AGTR1 (angiotensin II receptor type 1)
- ALDH1A3 (aldehyde dehydrogenase 1 family member A3)
- ASMTL (acetylserotonin O-methyltransferase like)
- ASNS (asparagine synthetase (glutamine-hydrolyzing))
- ATF4 (activating transcription factor 4)
- CARS1 (cysteinyl-tRNA synthetase 1)
- CBS (cystathionine beta-synthase)
- CD46 (CD46 molecule)
- CDKN1C (cyclin dependent kinase inhibitor 1C)
- CLIC4 (CLIC family member 4)
- COG2 (component of oligomeric golgi complex 2)
- CRISPLD2 (cysteine rich secretory protein LCCL domain containing 2)
- CRTAP (cartilage associated protein)
- CTH (cystathionine gamma-lyase)
- DACH1 (dachshund family transcription factor 1)
- DDIT4 (DNA damage inducible transcript 4)
- DENND1B (DENN domain containing 1B)
- EIF4EBP1 (eukaryotic translation initiation factor 4E binding protein 1)
- FABP1 (fatty acid binding protein 1)
- FOLR1 (folate receptor alpha)
- GPRC5A (G protein-coupled receptor class C group 5 member A)
- HSD17B11 (hydroxysteroid 17-beta dehydrogenase 11)
- IFITM1 (interferon induced transmembrane protein 1)
- IGFBP7 (insulin like growth factor binding protein 7)
- IGKV4-1 (immunoglobulin kappa variable 4-1)
- IRS2 (insulin receptor substrate 2)
- LCN2 (lipocalin 2)
- LDLR (low density lipoprotein receptor)
- LEF1 (lymphoid enhancer binding factor 1)
- LONP2 (lon peptidase 2, peroxisomal)
- MBNL2 (muscleblind like splicing regulator 2)
- MCAM (melanoma cell adhesion molecule)
- ME1 (malic enzyme 1)
- MFAP5 (microfibril associated protein 5)
- MT1E (metallothionein 1E)
- MT1F (metallothionein 1F)
- MT1G (metallothionein 1G)
- MT1H (metallothionein 1H)
- MT1HL1 (metallothionein 1H like 1)
- MT1X (metallothionein 1X)
- MTCL1 (microtubule crosslinking factor 1)
- N4BP2L2 (NEDD4 binding protein 2 like 2)
- NACC2 (NACC family member 2)
- OLFM4 (olfactomedin 4)
- PCK2 (phosphoenolpyruvate carboxykinase 2, mitochondrial)
- PHGDH (phosphoglycerate dehydrogenase)
- PSAT1 (phosphoserine aminotransferase 1)
- PYCR1 (pyrroline-5-carboxylate reductase 1)
- RBP1 (retinol binding protein 1)
- RCN1 (reticulocalbin 1)
- REEP5 (receptor accessory protein 5)
- RHOB (ras homolog family member B)
- RNF43 (ring finger protein 43)
- S100P (S100 calcium binding protein P)
- SARS1 (seryl-tRNA synthetase 1)
- SERPINB1 (serpin family B member 1)
- SERPINE2 (serpin family E member 2)
- SLCO1B3 (solute carrier organic anion transporter family member 1B3)
- SQSTM1 (sequestosome 1)
- SYBU (syntabulin)
- TGM2 (transglutaminase 2)
- TM4SF1 (transmembrane 4 L six family member 1)
- TRAF5 (TNF receptor associated factor 5)
- TSC22D1 (TSC22 domain family member 1)
- VEGFA (vascular endothelial growth factor A)

Down-regulated or lower (41):
AKR1C3, BIRC5, BTG3, CCL2, CCNA2, CCNF, CD36, CD52, CDK1, CDKN3, CEP15, CKS1B, COL1A2, DHRS2, EFHD1, EGR3, FOXG1, GLIPR1, H2AX, H2AZ2, HPGD, IGFBP5, KRT14, LMO3, MAL,
MYBL2, NEFL, NRGN, PARP2, PEG10, PPIF, PTGER3, RRM2, S100A7, SEMA3C, TAGLN2, TFAP2B, TSPYL5, UBE2C, WNT5A, YKT6
